Organism: Homo sapiens
Source: Harmonizome dataset LINCS L1000 CMAP Signatures of Differentially Expressed Genes for Small Molecules
Set type: small molecule perturbation
Association: gene-small molecule associations by differential expression of gene following small molecule perturbation
Measurement: gene expression by L1000 assay

Increased expression (27):
- NT5E (5'-nucleotidase ecto)
- RGCC (regulator of cell cycle)
- SERPINI1 (serpin family I member 1)
- CD40 (CD40 molecule)
- PLA2G4A (phospholipase A2 group IVA)
- VEGFA (vascular endothelial growth factor A)
- NEBL (nebulette)
- SCGB1D2 (secretoglobin family 1D member 2)
- HMOX1 (heme oxygenase 1)
- CXCL14 (C-X-C motif chemokine ligand 14)
- RAI14 (retinoic acid induced 14)
- QPCT (glutaminyl-peptide cyclotransferase)
- CA2 (carbonic anhydrase 2)
- CHGB (chromogranin B)
- FGFR2 (fibroblast growth factor receptor 2)
- AZGP1 (alpha-2-glycoprotein 1, zinc-binding)
- SCUBE2 (signal peptide, CUB domain and EGF like domain containing 2)
- 1060P11.3
- PRUNE2 (prune homolog 2 with BCH domain)
- ANPEP (alanyl aminopeptidase, membrane)
- IGFBP5 (insulin like growth factor binding protein 5)
- CD24 (CD24 molecule)
- CIAO3 (cytosolic iron-sulfur assembly component 3)
- LDOC1 (LDOC1 regulator of NFKB signaling)
- TOB1 (transducer of ERBB2, 1)
- CHMP4A (charged multivesicular body protein 4A)
- HSPA1A (heat shock protein family A (Hsp70) member 1A)

Decreased expression (19):
SPATS2L, SLA, SATB1, LAMC1, IFI16, HP, NRIP1, IFITM1, NIBAN1, HOXA5, EHBP1, RBP1, LAMA4, CELF2, EGFR, OXTR, ALDH1A3, LAPTM4B, IFITM2

Gene list: BRD-K36022244_-666_A375_6.0_h_10.0_um
